Set: LJP005 HS578T 24H-radicicol-10
Species: Homo sapiens
Database: Enrichr library LINCS L1000 Chem Pert
Set type: genes differentially expressed after treatment with a drug or compound
Resource: https://clue.io/

Up-regulated or higher (96):
- ABCC4 (ATP binding cassette subfamily C member 4 (PEL blood group))
- ADGRG2 (adhesion G protein-coupled receptor G2)
- ADI1 (acireductone dioxygenase 1)
- AHSA1 (activator of HSP90 ATPase activity 1)
- AKR1C1 (aldo-keto reductase family 1 member C1)
- AKR1C2 (aldo-keto reductase family 1 member C2)
- AQP3 (aquaporin 3 (Gill blood group))
- ARFIP2 (ARF interacting protein 2)
- ASS1 (argininosuccinate synthase 1)
- AURKA (aurora kinase A)
- BAG3 (BAG cochaperone 3)
- C4BPA (complement component 4 binding protein alpha)
- CALCA (calcitonin related polypeptide alpha)
- CASP7 (caspase 7)
- CCNB2 (cyclin B2)
- CCND2 (cyclin D2)
- CCNG2 (cyclin G2)
- CKS2 (CDC28 protein kinase regulatory subunit 2)
- COL21A1 (collagen type XXI alpha 1 chain)
- CRABP2 (cellular retinoic acid binding protein 2)
- CXCL5 (C-X-C motif chemokine ligand 5)
- DNAJB1 (DnaJ heat shock protein family (Hsp40) member B1)
- DNAJB2 (DnaJ heat shock protein family (Hsp40) member B2)
- EMP2 (epithelial membrane protein 2)
- FAM8A1 (family with sequence similarity 8 member A1)
- FGG (fibrinogen gamma chain)
- FXR1 (FMR1 autosomal homolog 1)
- FZD2 (frizzled class receptor 2)
- GLA (galactosidase alpha)
- GNAL (G protein subunit alpha L)
- GNLY (granulysin)
- GPC3 (glypican 3)
- H2AC6 (H2A clustered histone 6)
- H2BC12 (H2B clustered histone 12)
- H2BC12L (H2B clustered histone 12 like)
- H2BC5 (H2B clustered histone 5)
- H3C10 (H3 clustered histone 10)
- HCAR3 (hydroxycarboxylic acid receptor 3)
- HMOX1 (heme oxygenase 1)
- HOXA5 (homeobox A5)
- HOXC6 (homeobox C6)
- HSD17B2 (hydroxysteroid 17-beta dehydrogenase 2)
- HSP90AB1 (heat shock protein 90 alpha family class B member 1)
- HSPA1A (heat shock protein family A (Hsp70) member 1A)
- HSPA6 (heat shock protein family A (Hsp70) member 6)
- HSPA8 (heat shock protein family A (Hsp70) member 8)
- HSPB8 (heat shock protein family B (small) member 8)
- HSPD1 (heat shock protein family D (Hsp60) member 1)
- HSPE1 (heat shock protein family E (Hsp10) member 1)
- HSPH1 (heat shock protein family H (Hsp110) member 1)
- IGF2BP2 (insulin like growth factor 2 mRNA binding protein 2)
- IL1R2 (interleukin 1 receptor type 2)
- IL2RB (interleukin 2 receptor subunit beta)
- LPIN1 (lipin 1)
- MACIR (macrophage immunometabolism regulator)
- MAGEA3 (MAGE family member A3)
- MAOA (monoamine oxidase A)
- MAOB (monoamine oxidase B)
- MCOLN1 (mucolipin TRP cation channel 1)
- MCTP2 (multiple C2 and transmembrane domain containing 2)
- MLLT11 (MLLT11 transcription factor 7 cofactor)
- NEU1 (neuraminidase 1)
- NOTCH2NLA (notch 2 N-terminal like A)
- NQO1 (NAD(P)H quinone dehydrogenase 1)
- OBSL1 (obscurin like cytoskeletal adaptor 1)
- P4HA1 (prolyl 4-hydroxylase subunit alpha 1)
- P4HA2 (prolyl 4-hydroxylase subunit alpha 2)
- PCDH9 (protocadherin 9)
- PDIA3 (protein disulfide isomerase family A member 3)
- PDZD2 (PDZ domain containing 2)
- PDZK1IP1 (PDZK1 interacting protein 1)
- PI3 (peptidase inhibitor 3)
- PIK3R3 (phosphoinositide-3-kinase regulatory subunit 3)
- PRDX6 (peroxiredoxin 6)
- PTPN13 (protein tyrosine phosphatase non-receptor type 13)
- QPRT (quinolinate phosphoribosyltransferase)
- RCN1 (reticulocalbin 1)
- ROBO1 (roundabout guidance receptor 1)
- S100A8 (S100 calcium binding protein A8)
- S100A9 (S100 calcium binding protein A9)
- SCARB2 (scavenger receptor class B member 2)
- SELENBP1 (selenium binding protein 1)
- SFTPB (surfactant protein B)
- SNAP25 (synaptosome associated protein 25)
- SPINK5 (serine peptidase inhibitor Kazal type 5)
- SPR (sepiapterin reductase)
- SV2C (synaptic vesicle glycoprotein 2C)
- TMEM45A (transmembrane protein 45A)
- TPBG (trophoblast glycoprotein)
- UBE2C (ubiquitin conjugating enzyme E2 C)
- UCHL1 (ubiquitin C-terminal hydrolase L1)
- WFS1 (wolframin ER transmembrane glycoprotein)
- WT1 (WT1 transcription factor)
- XIST (X inactive specific transcript)
- YKT6 (YKT6 vesicular SNARE protein)
- YPEL5 (yippee like 5)

Down-regulated or lower (109):
- ACTN1 (actinin alpha 1)
- AKAP12 (A-kinase anchoring protein 12)
- ALDH1A3 (aldehyde dehydrogenase 1 family member A3)
- AMIGO2 (adhesion molecule with Ig like domain 2)
- AMOTL2 (angiomotin like 2)
- AREG (amphiregulin)
- ARHGDIB (Rho GDP dissociation inhibitor beta)
- ARL4C (ARF like GTPase 4C)
- AXL (AXL receptor tyrosine kinase)
- BAMBI (BMP and activin membrane bound inhibitor)
- BGN (biglycan)
- BMERB1 (bMERB domain containing 1)
- CALD1 (caldesmon 1)
- CCDC85B (coiled-coil domain containing 85B)
- CCL2 (C-C motif chemokine ligand 2)
- CCN1 (cellular communication network factor 1)
- CCN2 (cellular communication network factor 2)
- CD24 (CD24 molecule)
- CDH2 (cadherin 2)
- COMP (cartilage oligomeric matrix protein)
- CXCL10 (C-X-C motif chemokine ligand 10)
- CXCL9 (C-X-C motif chemokine ligand 9)
- CYTH1 (cytohesin 1)
- DDB2 (damage specific DNA binding protein 2)
- DEPP1 (DEPP autophagy regulator 1)
- EIF5A (eukaryotic translation initiation factor 5A)
- EMP1 (epithelial membrane protein 1)
- EREG (epiregulin)
- ETS2 (ETS proto-oncogene 2, transcription factor)
- ETV1 (ETS variant transcription factor 1)
- FAR2 (fatty acyl-CoA reductase 2)
- FERMT2 (FERM domain containing kindlin 2)
- FHL2 (four and a half LIM domains 2)
- FOSL1 (FOS like 1, AP-1 transcription factor subunit)
- GBP1 (guanylate binding protein 1)
- GEM (GTP binding protein overexpressed in skeletal muscle)
- GRIA2 (glutamate ionotropic receptor AMPA type subunit 2)
- H1-0 (H1.0 linker histone)
- HBEGF (heparin binding EGF like growth factor)
- HES1 (hes family bHLH transcription factor 1)
- ID1 (inhibitor of DNA binding 1)
- ID2 (inhibitor of DNA binding 2)
- ID3 (inhibitor of DNA binding 3)
- ID4 (inhibitor of DNA binding 4)
- IER3 (immediate early response 3)
- IGFBP3 (insulin like growth factor binding protein 3)
- IGFBP7 (insulin like growth factor binding protein 7)
- INHBA (inhibin subunit beta A)
- JAG1 (jagged canonical Notch ligand 1)
- KANK1 (KN motif and ankyrin repeat domains 1)
- KRT23 (keratin 23)
- KRT81 (keratin 81)
- LIG1 (DNA ligase 1)
- LMCD1 (LIM and cysteine rich domains 1)
- MAFF (MAF bZIP transcription factor F)
- MAP7 (microtubule associated protein 7)
- MET (MET proto-oncogene, receptor tyrosine kinase)
- MMP7 (matrix metallopeptidase 7)
- MTHFD1 (methylenetetrahydrofolate dehydrogenase, cyclohydrolase and formyltetrahydrofolate synthetase 1)
- MYC (MYC proto-oncogene, bHLH transcription factor)
- MYO10 (myosin X)
- NEDD9 (neural precursor cell expressed, developmentally down-regulated 9)
- NNMT (nicotinamide N-methyltransferase)
- NREP (neuronal regeneration related protein)
- NT5E (5'-nucleotidase ecto)
- OLFM4 (olfactomedin 4)
- PALLD (palladin, cytoskeletal associated protein)
- PCK1 (phosphoenolpyruvate carboxykinase 1)
- PDGFRA (platelet derived growth factor receptor alpha)
- PDLIM5 (PDZ and LIM domain 5)
- PFKFB3 (6-phosphofructo-2-kinase/fructose-2,6-biphosphatase 3)
- PHLDA1 (pleckstrin homology like domain family A member 1)
- PHYH (phytanoyl-CoA 2-hydroxylase)
- PLAUR (plasminogen activator, urokinase receptor)
- POLD4 (DNA polymerase delta 4, accessory subunit)
- PPFIBP1 (PPFIB scaffold protein 1)
- PPP2R3C (protein phosphatase 2 regulatory subunit B''gamma)
- PSTPIP2 (proline-serine-threonine phosphatase interacting protein 2)
- PTX3 (pentraxin 3)
- PXMP2 (peroxisomal membrane protein 2)
- RAB31 (RAB31, member RAS oncogene family)
- RFTN1 (raftlin, lipid raft linker 1)
- RGS16 (regulator of G protein signaling 16)
- S100A2 (S100 calcium binding protein A2)
- SAMSN1 (SAM domain, SH3 domain and nuclear localization signals 1)
- SERPINA1 (serpin family A member 1)
- SERPINB9 (serpin family B member 9)
- SERPINE1 (serpin family E member 1)
- SLC25A13 (solute carrier family 25 member 13)
- SLC2A5 (solute carrier family 2 member 5)
- SMAD7 (SMAD family member 7)
- SOX9 (SRY-box transcription factor 9)
- SPRY2 (sprouty RTK signaling antagonist 2)
- STAT1 (signal transducer and activator of transcription 1)
- STK38L (serine/threonine kinase 38 like)
- STX1A (syntaxin 1A)
- SULF1 (sulfatase 1)
- SYBU (syntabulin)
- THBD (thrombomodulin)
- THBS1 (thrombospondin 1)
- TIPARP (TCDD inducible poly(ADP-ribose) polymerase)
- TLR4 (toll like receptor 4)
- TMEM47 (transmembrane protein 47)
- TPM1 (tropomyosin 1)
- TPM2 (tropomyosin 2)
- TRIM2 (tripartite motif containing 2)
- TSC22D2 (TSC22 domain family member 2)
- VAT1 (vesicle amine transport 1)
- VEGFC (vascular endothelial growth factor C)
